Organism: Homo sapiens
Source: Harmonizome dataset LINCS L1000 CMAP Chemical Perturbation Consensus Signatures
Set type: small molecule perturbation
Association: gene-small molecule associations by differential expression of gene following small molecule perturbation
Measurement: gene expression by L1000 assay

Increased expression (249):
ITM2C, DHX16, TERF2IP, PSMD3, KCNH2, ARHGAP25, ZFP36L2, TAF12, DHX38, NECAP2, PPP6R3, MTO1, NDUFS3, TNPO3, IK, COL15A1, PUM1, SLC35B1, POLR2C, ZNF507, ABT1, CCS, PSMD1, EXT2, RPS20,
CYLC1, NAA11, SERPING1, GAS6, GALNS, USP47, MASP2, SEC62, OSBPL11, PDIA4, ATP5F1B, ERLIN1, SLC20A2, CRELD1, KCNN3, RBM6, CRKL, HAUS5, TXLNA, DHX35, RPL11, GNL2, TENT5C, NDN, CNR2,
KIFC1, GRHPR, NASP, VCP, EMILIN1, ZNF280A, GRIN2C, INHBC, KLKB1, B9D2, VCPIP1, RHCE, PIK3R4, BRD2, MMP26, VSTM4, HTATSF1, OR7E24, CFAP20, BAZ1B, COX8A, NEU3, F2RL3, ITIH4, NR1H3,
CEP104, ECHDC2, EIF3I, GYPC, ERCC5, CXCR5, OTC, ARL3, PLCD1, AGBL2, CCR2, HOXC11, PKD1, PPIG, LRPAP1, GYPE, SKAP1, CTDP1, GNB5, PLSCR1, LSM1, MYL6, SDS, SNIP1, RIOK2,
HDHD5, MAPK14, PSMD9, TPX2, SSB, PLPBP, ACSM5, BCL2L10, SLC4A1AP, EIF2B1, NUMA1, RANBP10, UXT, CAPZB, BUB1B, NFS1, IFNA4, DNAJC7, UPF1, RBM14, MAGOH, INA, PCDHGB6, LMAN2, AP3B1,
AIP, DOK2, MYCBP, SUMO1, DCTN3, ATP5IF1, OSBP, H2BC9, RNF114, CLEC4M, CTR9, CDCA8, CDK11A, NSD3, RDH16, NMBR, TMEM39B, GSTK1, FAM32A, TYW1, SART1, LTB, LAX1, TSHB, ABCF1,
TRANK1, AGPAT1, GAGE1, RPL8, CNGA1, CDC6, LGR5, CXCL9, HDAC1, DOP1B, TMPO, RBM5, KLHDC10, RPL36AL, SNRNP40, HCFC1, P4HB, CST7, BTN2A2, CUL1, EIF4H, MPL, CD248, IFT20, SIAH2,
FKBP15, CCDC15, CYP2C9, CHMP2A, GNRHR, CHIA, ADH1A, NLRP2, ERCC3, TTC21B, COL1A2, GPR162, AHSA1, IFNA14, TP53BP2, HGF, PSMB2, PRODH, H1-2, DNAI2, ZC3HAV1, DHTKD1, FOXL2, ABI3BP, VAMP1,
SLC22A1, SIRT6, AAAS, UBE2V1, SLC6A16, RPL3, IFNA10, RSRC2, CBLN1, HSPB1, NALF2, KDM8, GYS2, STIM1, LLGL2, FAM20B, DGKG, MED1, ANO1, SUGP1, USP16, BCCIP, MCM10, PRKAB1, FANCG,
PGAP3, PDCD5, PFDN2, GPRIN2, TUT4, KIF20A, HEXIM1, COPB2, NRG1, UBA52, ICMT, DRC9, ANKHD1, IFNA17, DPF2, CYP2B6, DDOST, COL6A2, SAE1, PON1, FAF1, CHD4, DDHD2, GCK

Decreased expression (231):
AGFG1, SULT1C2, MAP2, TRIB1, SHC3, HKDC1, GOLPH3, LZTS3, GRK4, PDGFA, SMS, ANKRD1, NCF2, FZD3, BMAL2, BCAT1, TM4SF1, CREB5, NPY, ADO, CATSPERZ, SLC4A7, DDRGK1, ALDH7A1, MAP4K3,
IER3, SEH1L, SOS2, PHLDA2, ERC2, DPYSL2, ANXA3, DNM1L, NEDD9, PANK2, SLC25A32, ENC1, FNDC4, LIN7A, TIMM9, HPRT1, PI3, CCDC6, FAM131B, INKA2, IRS1, AIMP2, CCL1, EIF4E, RDH11,
TTC9, BMAL1, CDH18, LINC01565, OGG1, NTAQ1, ARAP3, WDR43, BICD1, C1orf56, ENTPD6, KHDRBS3, PTBP2, DENR, PRM1, BAZ2B, TRIP10, WWP1, RGS17, ZNF189, RPGRIP1, VPS37B, RDH14, GOLT1B, SLC67A1,
TNFRSF11A, ARF6, AP5S1, F2RL1, SGCE, SGSM2, USP46, SC5D, IRAK1, QKI, PSMG1, PANK3, ZNF706, SHLD2, NEDD4L, NECAB3, NAMPT, RUFY2, CYP51A1, CTNNAL1, AFP, SMAD3, ATP8A1, ACOT9, DPYSL3,
LYPD1, PFAS, SGPL1, CHRM3, DKK4, RASAL2, SLC4A8, MMD, PPM1B, BCAS3, CCN2, SLC25A16, DNAJB12, NOTCH2NLA, SAMD4A, MLH3, FRMPD4, TMPRSS2, DDX11, MTMR9, ITPKA, HOXB13, UBE2E1, GRIA3, PIK3C2A,
POMT2, KLK2, CD55, SEPTIN10, IGF1R, FNDC8, SPATA6, IZUMO4, GPR32, HDHD3, HDAC4, GPRC5B, FRAS1, SCN3B, CCNB1IP1, KCNK1, ITPK1, SLC37A1, MAP4K5, SOCS7, USP32P2, TMEM177, GID4, MARCKS, SMAD2,
ATP11B, CHM, PIEZO2, SLC7A1, LGALSL, PEX10, ZNF37BP, LIF, OXTR, EGR2, ODR4, TNFAIP2, PIN1P1, INPP4B, TASP1, L2HGDH, EGR1, IFNGR2, BAG5, MARCHF6, PPP4R1, IDH3G, PCDH8, STXBP2, B4GALT6,
AGPAT5, GLS, TREM1, TNP1, IL15, SLITRK5, CEP68, NHS, ADAM17, SLC25A46, GAS7, IPCEF1, EDIL3, FOXN3, G3BP1, SACS, TAOK1, SLC35F2, SLC30A9, LAMC2, AFDN-DT, UBXN2B, CHD1, BATF3, AREL1,
LACTB2, DOCK4, PART1, SLC22A8, OSBPL7, KLHL4, CEP15, ANOS1, RB1CC1, RAB11FIP5, AP5M1, SFN, ABCE1, TSEN2, IFNAR2, PLIN1, PIWIL2, PRPS2, FUT8, DBNDD1, ZNF208, TNFSF11, DMAC2L, DAAM1, BCL2L1,
FLRT3, DENND3, PNPLA4, BZW2, LAMB3, REEP5

Gene set: BRD-K22471908
